Organism: Homo sapiens
Source: Harmonizome dataset CMAP Signatures of Differentially Expressed Genes for Small Molecules
Set type: small molecule perturbation
Association: gene-small molecule associations by differential expression of gene following small molecule perturbation
Measurement: gene expression by microarray

Increased expression (100):
ACTN2 ADAMTS5 ADRA1A ALOX12P2 ANKLE2 ARID4B ATAT1 B3GNT4 BMP15 C2 CARD9 CASP4 CCNP CCRL2 CDC14B CDHR2 CDKL3 COL4A3 COL8A2 COL9A3 CSF1R CYP3A43 DTNA EDRF1 ESRRA
FHL1 FLJ11710 FMOD GAD2 GJA4 GJA9 GPR22 GRB7 GRIN1 GSN H1-4 HNF1B HYAL3 IFIT1 IFITM1 IKBKB INVS IPO5 IRS2 JMJD6 LAMP3 LIF LIG4 LILRB2 LIMD1
LTBP2 LTC4S MAD1L1 MED25 MTA2 MVK MYL4 NFKB2 PATZ1 PCOTH PDE4B PDE6B PI4K2A PIM2 PKD1L1-AS1 PLEKHS1 PLXNA2 POFUT1 POLG PRB1 PSEN2 PSG9 PTPN7 PTPRCAP RCHY1
RFPL1S RIMS2 SCUBE3 SFI1 SIRT3 SLC12A8 SLC25A23 SLC26A10P SLC7A8 SOS2 SPINK1 SPRY4 STK38 SYBU TAPBP THOC5 TSBP1 VAMP1 VAMP2 ZBED4 ZFPL1 ZFTRAF1 ZNF41 ZNF747 ZYX

Decreased expression (99):
- AFG3L2 (AFG3 like matrix AAA peptidase subunit 2)
- ALG12 (ALG12 alpha-1,6-mannosyltransferase)
- ALKBH4 (alkB homolog 4, lysine demethylase)
- APBB3 (amyloid beta precursor protein binding family B member 3)
- ARB2A (ARB2 cotranscriptional regulator A)
- ATAD3A (ATPase family AAA domain containing 3A)
- BAG4 (BAG cochaperone 4)
- BIRC7 (baculoviral IAP repeat containing 7)
- BTBD2 (BTB domain containing 2)
- CAPN15 (calpain 15)
- CAPN5 (calpain 5)
- CCNE1 (cyclin E1)
- CCT6B (chaperonin containing TCP1 subunit 6B)
- CDC7 (cell division cycle 7)
- CDK9 (cyclin dependent kinase 9)
- CDON (cell adhesion associated, oncogene regulated)
- CENPO (centromere protein O)
- CGREF1 (cell growth regulator with EF-hand domain 1)
- CHST10 (carbohydrate sulfotransferase 10)
- CWC25 (CWC25 spliceosome associated protein)
- CWF19L1 (CWF19 like cell cycle control factor 1)
- DCAF10 (DDB1 and CUL4 associated factor 10)
- DHRS7B (dehydrogenase/reductase 7B)
- DTX4 (deltex E3 ubiquitin ligase 4)
- F2R (coagulation factor II thrombin receptor)
- FAM184A (family with sequence similarity 184 member A)
- FBXO22 (F-box protein 22)
- FGD6 (FYVE, RhoGEF and PH domain containing 6)
- FJX1 (four-jointed box kinase 1)
- FOXRED2 (FAD dependent oxidoreductase domain containing 2)
- GATB (glutamyl-tRNA amidotransferase subunit B)
- GCNT1 (glucosaminyl (N-acetyl) transferase 1)
- GFPT2 (glutamine--fructose-6-phosphate transaminase 2)
- GNL1 (G protein nucleolar 1)
- GPATCH2L (G-patch domain containing 2 like)
- GPX2 (glutathione peroxidase 2)
- HOXC10 (homeobox C10)
- HS3ST3A1 (heparan sulfate-glucosamine 3-sulfotransferase 3A1)
- IFNGR2 (interferon gamma receptor 2)
- KCNF1 (potassium voltage-gated channel modifier subfamily F member 1)
- KDM5C (lysine demethylase 5C)
- LAMA5 (laminin subunit alpha 5)
- LAMB2 (laminin subunit beta 2)
- LAX1 (lymphocyte transmembrane adaptor 1)
- LGALS3BP (galectin 3 binding protein)
- LRP2 (LDL receptor related protein 2)
- MAFB (MAF bZIP transcription factor B)
- MAMLD1 (mastermind like domain containing 1)
- MAP1S (microtubule associated protein 1S)
- MON1B (MON1 vesicular trafficking associated B)
- MOSPD3 (motile sperm domain containing 3)
- MSI1 (musashi RNA binding protein 1)
- MUL1 (mitochondrial E3 ubiquitin protein ligase 1)
- NIPAL2 (NIPA like domain containing 2)
- NOL10 (nucleolar protein 10)
- NOL12 (nucleolar protein 12)
- NSD1 (nuclear receptor binding SET domain protein 1)
- OBI1 (ORC ubiquitin ligase 1)
- ONECUT2 (one cut homeobox 2)
- OTUD3 (OTU deubiquitinase 3)
- PANK4 (pantothenate kinase 4 (inactive))
- PGBD5 (piggyBac transposable element derived 5)
- PIP5K1C (phosphatidylinositol-4-phosphate 5-kinase type 1 gamma)
- POLR3F (RNA polymerase III subunit F)
- POMZP3 (POM121 and ZP3 fusion)
- POPDC3 (popeye domain cAMP effector 3)
- PPCDC (phosphopantothenoylcysteine decarboxylase)
- PRR14L (proline rich 14 like)
- PTK6 (protein tyrosine kinase 6)
- R3HCC1L (R3H domain and coiled-coil containing 1 like)
- RGS19 (regulator of G protein signaling 19)
- RIPK1 (receptor interacting serine/threonine kinase 1)
- RNF126P1 (ring finger protein 126 pseudogene 1)
- RPS6KB2 (ribosomal protein S6 kinase B2)
- SAMHD1 (SAM and HD domain containing deoxynucleoside triphosphate triphosphohydrolase 1)
- SEMA4D (semaphorin 4D)
- SIRT6 (sirtuin 6)
- SLC12A5 (solute carrier family 12 member 5)
- SLC22A4 (solute carrier family 22 member 4)
- SLC38A12 (solute carrier family 38 member 12)
- SNORA21 (small nucleolar RNA, H/ACA box 21)
- SP140L (SP140 like nuclear body protein)
- SPACA9 (sperm acrosome associated 9)
- SPINK4 (serine peptidase inhibitor Kazal type 4)
- STBD1 (starch binding domain 1)
- SUPT3H (SPT3 homolog, SAGA and STAGA complex component)
- SYCP2 (synaptonemal complex protein 2)
- THOP1 (thimet oligopeptidase 1)
- TMEM132A (transmembrane protein 132A)
- TRMT2A (tRNA methyltransferase 2A)
- TRPC4AP (transient receptor potential cation channel subfamily C member 4 associated protein)
- TRPV1 (transient receptor potential cation channel subfamily V member 1)
- TTC23 (tetratricopeptide repeat domain 23)
- UAP1L1 (UDP-N-acetylglucosamine pyrophosphorylase 1 like 1)
- URM1 (ubiquitin related modifier 1)
- VAV1 (vav guanine nucleotide exchange factor 1)
- ZFHX2 (zinc finger homeobox 2)
- ZNF226 (zinc finger protein 226)
- ZNF254 (zinc finger protein 254)

Gene set: deptropine-5543
